Organism: Homo sapiens
Source: Enrichr library LINCS L1000 Chem Pert
Set type: genes differentially expressed after treatment with a drug or compound
Resource: https://clue.io/

Up-regulated or higher (121):
- TIMP3 (TIMP metallopeptidase inhibitor 3)
- MFAP5 (microfibril associated protein 5)
- NR4A2 (nuclear receptor subfamily 4 group A member 2)
- UQCRQ (ubiquinol-cytochrome c reductase complex III subunit VII)
- MSX1 (msh homeobox 1)
- SPRY1 (sprouty RTK signaling antagonist 1)
- PRKACB (protein kinase cAMP-activated catalytic subunit beta)
- SCD5 (stearoyl-CoA desaturase 5)
- FHL1 (four and a half LIM domains 1)
- MGLL (monoglyceride lipase)
- GPNMB (glycoprotein nmb)
- FRY (FRY microtubule binding protein)
- HLA-B (major histocompatibility complex, class I, B)
- CRTAP (cartilage associated protein)
- IL6ST (interleukin 6 cytokine family signal transducer)
- SLIT2 (slit guidance ligand 2)
- IGFBP7 (insulin like growth factor binding protein 7)
- ZDHHC11 (zDHHC palmitoyltransferase 11)
- IFRD2 (interferon related developmental regulator 2)
- LDHB (lactate dehydrogenase B)
- HLA-G (major histocompatibility complex, class I, G)
- AXL (AXL receptor tyrosine kinase)
- PTGS1 (prostaglandin-endoperoxide synthase 1)
- HBE1 (hemoglobin subunit epsilon 1)
- HIP1 (huntingtin interacting protein 1)
- ZBED2 (zinc finger BED-type containing 2)
- ENPP2 (ectonucleotide pyrophosphatase/phosphodiesterase 2)
- EXPH5 (exophilin 5)
- RBP1 (retinol binding protein 1)
- LZTS3 (leucine zipper tumor suppressor family member 3)
- MET (MET proto-oncogene, receptor tyrosine kinase)
- HOOK2 (hook microtubule tethering protein 2)
- ASPN (asporin)
- HSD17B11 (hydroxysteroid 17-beta dehydrogenase 11)
- ANKRD36B (ankyrin repeat domain 36B)
- CKB (creatine kinase B)
- SPARC (secreted protein acidic and cysteine rich)
- HLA-DPA1 (major histocompatibility complex, class II, DP alpha 1)
- NMU (neuromedin U)
- GPM6A (glycoprotein M6A)
- CCND2 (cyclin D2)
- EIF5A (eukaryotic translation initiation factor 5A)
- UQCR11 (ubiquinol-cytochrome c reductase, complex III subunit XI)
- PPP1R9A (protein phosphatase 1 regulatory subunit 9A)
- RGS5 (regulator of G protein signaling 5)
- COLEC12 (collectin subfamily member 12)
- ANKRD10 (ankyrin repeat domain 10)
- BACE2 (beta-secretase 2)
- ANXA1 (annexin A1)
- IGFBP3 (insulin like growth factor binding protein 3)
- TCF4 (transcription factor 4)
- ECM1 (extracellular matrix protein 1)
- CDH3 (cadherin 3)
- TLR4 (toll like receptor 4)
- FBLN1 (fibulin 1)
- TYROBP (transmembrane immune signaling adaptor TYROBP)
- SCG5 (secretogranin V)
- PSMB8 (proteasome 20S subunit beta 8)
- EPHX1 (epoxide hydrolase 1)
- SERPINB2 (serpin family B member 2)
- CALD1 (caldesmon 1)
- HLA-DPB1 (major histocompatibility complex, class II, DP beta 1)
- LIMCH1 (LIM and calponin homology domains 1)
- MT1E (metallothionein 1E)
- RARRES2 (retinoic acid receptor responder 2)
- HLA-C (major histocompatibility complex, class I, C)
- PER3 (period circadian regulator 3)
- ZBTB20 (zinc finger and BTB domain containing 20)
- SLC35G2 (solute carrier family 35 member G2)
- NUPR1 (nuclear protein 1, transcriptional regulator)
- EGR1 (early growth response 1)
- MSN (moesin)
- TBC1D9B (TBC1 domain family member 9B)
- MXRA7 (matrix remodeling associated 7)
- TSPAN12 (tetraspanin 12)
- CYBRD1 (cytochrome b reductase 1)
- FOLR1 (folate receptor alpha)
- PSPH (phosphoserine phosphatase)
- DKK3 (dickkopf Wnt signaling pathway inhibitor 3)
- ATP5F1D (ATP synthase F1 subunit delta)
- RABGAP1L (RAB GTPase activating protein 1 like)
- CD302 (CD302 molecule)
- VNN1 (vanin 1)
- STC1 (stanniocalcin 1)
- RHOV (ras homolog family member V)
- GPX1 (glutathione peroxidase 1)
- TSPAN7 (tetraspanin 7)
- ID4 (inhibitor of DNA binding 4)
- RASA4 (RAS p21 protein activator 4)
- CCN1 (cellular communication network factor 1)
- CFI (complement factor I)
- ALDH1A3 (aldehyde dehydrogenase 1 family member A3)
- SFRP1 (secreted frizzled related protein 1)
- MAP4K4 (mitogen-activated protein kinase kinase kinase kinase 4)
- TPP1 (tripeptidyl peptidase 1)
- AAMDC (adipogenesis associated Mth938 domain containing)
- PLS3 (plastin 3)
- ADD3 (adducin 3)
- HEG1 (heart development protein with EGF like domains 1)
- CLEC2B (C-type lectin domain family 2 member B)
- TTC3 (tetratricopeptide repeat domain 3)
- MAOA (monoamine oxidase A)
- ECHDC2 (enoyl-CoA hydratase domain containing 2)
- ARHGEF4 (Rho guanine nucleotide exchange factor 4)
- GUK1 (guanylate kinase 1)
- SLC12A8 (solute carrier family 12 member 8)
- SEL1L3 (SEL1L family member 3)
- AMFR (autocrine motility factor receptor)
- PSMB9 (proteasome 20S subunit beta 9)
- GNAL (G protein subunit alpha L)
- TSPAN4 (tetraspanin 4)
- EMP1 (epithelial membrane protein 1)
- SPARCL1 (SPARC like 1)
- BCHE (butyrylcholinesterase)
- GSTP1 (glutathione S-transferase pi 1)
- NR1D2 (nuclear receptor subfamily 1 group D member 2)
- THBS4 (thrombospondin 4)
- MDFIC (MyoD family inhibitor domain containing)
- CSRP2 (cysteine and glycine rich protein 2)
- LAMP5 (lysosome associated membrane protein 5)
- NPDC1 (neural proliferation, differentiation and control 1)

Down-regulated or lower (75):
- HSPA8 (heat shock protein family A (Hsp70) member 8)
- KRT19 (keratin 19)
- PCM1 (pericentriolar material 1)
- RAE1 (ribonucleic acid export 1)
- GDF15 (growth differentiation factor 15)
- CDC20 (cell division cycle 20)
- NFKBIA (NFKB inhibitor alpha)
- SUV39H1 (SUV39H1 histone lysine methyltransferase)
- TACSTD2 (tumor associated calcium signal transducer 2)
- DLK1 (delta like non-canonical Notch ligand 1)
- GSPT2 (G1 to S phase transition 2)
- MYBL1 (MYB proto-oncogene like 1)
- NET1 (neuroepithelial cell transforming 1)
- H2AX (H2A.X variant histone)
- ZNF217 (zinc finger protein 217)
- JCHAIN (joining chain of multimeric IgA and IgM)
- PUF60 (poly(U) binding splicing factor 60)
- NEDD9 (neural precursor cell expressed, developmentally down-regulated 9)
- SOX4 (SRY-box transcription factor 4)
- IVNS1ABP (influenza virus NS1A binding protein)
- JADE2 (jade family PHD finger 2)
- PCNA (proliferating cell nuclear antigen)
- USP22 (ubiquitin specific peptidase 22)
- BASP1 (brain abundant membrane attached signal protein 1)
- NRIP1 (nuclear receptor interacting protein 1)
- PNP (purine nucleoside phosphorylase)
- POLE2 (DNA polymerase epsilon 2, accessory subunit)
- ALCAM (activated leukocyte cell adhesion molecule)
- EAPP (E2F associated phosphoprotein)
- GREB1 (growth regulating estrogen receptor binding 1)
- PBK (PDZ binding kinase)
- KRT23 (keratin 23)
- USP1 (ubiquitin specific peptidase 1)
- BLVRA (biliverdin reductase A)
- LXN (latexin)
- TFRC (transferrin receptor)
- GSTT1 (glutathione S-transferase theta 1)
- CD40 (CD40 molecule)
- ZFP36L2 (ZFP36 like 2 zinc finger CCCH-type)
- PHF20 (PHD finger protein 20)
- CCNB2 (cyclin B2)
- HSPA1A (heat shock protein family A (Hsp70) member 1A)
- BAMBI (BMP and activin membrane bound inhibitor)
- SLC38A2 (solute carrier family 38 member 2)
- XBP1 (X-box binding protein 1)
- KRT14 (keratin 14)
- HSPH1 (heat shock protein family H (Hsp110) member 1)
- MUC5B (mucin 5B, oligomeric mucus/gel-forming)
- TXLNA (taxilin alpha)
- RRM2 (ribonucleotide reductase regulatory subunit M2)
- CCNA2 (cyclin A2)
- PSMC6 (proteasome 26S subunit, ATPase 6)
- KLHL21 (kelch like family member 21)
- GLOD4 (glyoxalase domain containing 4)
- MREG (melanoregulin)
- FOXA1 (forkhead box A1)
- GATA3 (GATA binding protein 3)
- CSTF1 (cleavage stimulation factor subunit 1)
- TBL1XR1 (TBL1X/Y related 1)
- TFAP2C (transcription factor AP-2 gamma)
- USP7 (ubiquitin specific peptidase 7)
- SFN (stratifin)
- TSPYL5 (TSPY like 5)
- CLTC (clathrin heavy chain)
- CYP1B1 (cytochrome P450 family 1 subfamily B member 1)
- ATP1B1 (ATPase Na+/K+ transporting subunit beta 1)
- TLE1 (TLE family member 1, transcriptional corepressor)
- DKK1 (dickkopf Wnt signaling pathway inhibitor 1)
- NOL11 (nucleolar protein 11)
- MSMB (microseminoprotein beta)
- UGDH (UDP-glucose 6-dehydrogenase)
- NPY1R (neuropeptide Y receptor Y1)
- CDKN1A (cyclin dependent kinase inhibitor 1A)
- TIMM9 (translocase of inner mitochondrial membrane 9)
- AURKA (aurora kinase A)

Gene list: LJP006 MCF7 24H-CGP-60474-10
